# Gemcitabine-11 mg/kg in Saline-Rat-Bone marrow-3d

Organism: Rattus norvegicus
Source: Enrichr library DrugMatrix
Set type: genes differentially expressed in rat or human cells and tissues after a compound
Resource: https://ntp.niehs.nih.gov/drugmatrix/

Up-regulated or higher (344):
Mif, Ccn2, Minpp1, Ola1, Arl2bp, Fbl, Vdac3, Grn, Tgoln2, Vdac2, Itm2c, Mrps11, Ccl6, Jtb, G3bp2, Sf3b3, Irf7, Atp1b1, RT1-Da, Ndufb8, Fam120a, LOC366772, Sod2, Ankrd13c, S100a16,
Rpl39, Col5a3, Txnip, Ifngr1, Sub1, Abi3bp, Fabp4, Ndufb5, Pacc1, P4hb, Atp5f1a, Hspa8, Pdcd6ip, Marcks, Tmem176a, Clic2, Usp14, Ndfip1, Spop, Fbxw5, Nop58, Cisd1, Tmed9, Nupr1, Pmp22,
Zfp36l2, Fth1, Uba2, Rps6, Penk, Npy, Sdf4, Fgf9, Timp2, Rack1, Lamp1, Sdcbp, Sdhb, Phlda3, Rsl1d1, Gstp1, Tcp1, Rbbp7, Hspe1, Esd, Col4a1, Atp5mc1, RT1-DMb, Cebpd, Gja1,
Gspt1, Nme2, Mrfap1, Sumo3, Nedd8, Cd276, Tuba1b, Trim35, Rpl32, Etf1, Gngt2, Snx5, Fbln5, Uqcrh, Lgals3bp, Echdc1, Serping1, Cd74, Septin9, Fcgr3a, Rpl10a, Npm1, Vegfa, Pts, Nsun2,
Cnn3, Tagln, Itpa, Col6a3, Gpx3, Pttg1ip, Prps1, Zc3h15-ps3, Stk10, Mxd4, Fam76a, Pdgfrl, Vmp1, Rheb, Plod2, Ibsp, Abcf2, Dusp11, Cdh1, Spp1, Rexo2, Tarbp2, Dync1li2, Sparc, Dnmt1,
Morc3, Mmp23, Chchd3, Lyar, Postn, Selenop, Ubr7, Psme1, Psmc2, Wdr13, Atp5po, Shisa5, Mtarc2, Cxcl12, Acyp1, Gars1, Arap1, Notch2, Kank1, Sec31a, Pon2, Crym, Rhoc, Smpd1, Apoe,
Cavin3, Ctsz, Ndufa5, Hmgb1, Rpl10, Tagln2, Rpl12, Ppfibp1, Copa, Cops4, Tceal9, Tceal8, Ehd1, Rps5, Rpsa, Htra1, Hexa, Ldha, Lgals1, Acaa2, Rarres2, Clk4, Ccdc80, Mgp, Ccnd2,
Dcn, Hnrnpk, Vcam1, Mrpl17, Adamts9, Cox7b, Nedd4, Tspan3, Cfl1, Cops2, Wars1, Sh3bgrl3, Slco2b1, Mgmt, LOC120101643, Zdhhc16, Id3, Bex3, Akt1, Dnase1l3, Akr1a1, Igfbp5, C1qb, Ptcd3, Ctbp1,
Glul, Clec4a3, Pdlim1, Rcn3, Ehd2, Rps17, Gpx8, Nrep, Fst, Samd9, Tsc22d1, Mrpl27, Ctla2a, Ybx1, Fmnl1, Tmed2, Cycs, Eef1g, Atp5mf, Ece1, Chd4, Tyrobp, Fcgrt, Dab2ip, Net1,
Adss2, Slc25a3, Rbm8a, Pparg, Pitrm1, Ctss, Col10a1, Eef1b2, Gask1b, Lilrb4, Fhl1, Coq3, Nap1l1, Ndufb7, Ddx42, LOC103690178, Atp5f1c, Trex1, Rpl21, Snrpel1, Oas1k, Kdelr2, Ldhal1, Kars1, Snw1,
C1qc, Pcolce, Stmn1, Psme2, Anxa5, Pmpca, Rps8, Hmgn1, Prdx1, Ddx21, Phb2, Vim, Col6a1, Gpc1, RGD1561181, Selenof, Eln, Col1a1, Mrpl28, Ninj1, Laptm5, Rps3a, Smap2, C1qa, Psma4,
Lhfpl6, Apobec1, Ptpn11, Gpnmb, Sparcl1, Akr1c14, Atp5mc3, Npc2, Cd63, Psma6, Bri3, LOC100910973, Atp5mc2, RBMXRT, Rtcb, Ctsf, Ifit3, Timm10, Rpl6, Hnrnpa1, Polr2f, Psmb9, Myh11, Slc40a1, Ddx1,
Dlc1, Lgals3, Plcg1, Anapc5, Snx2, C2, Nfe2l2, Cct2, B3galnt1, Lum, Rpl29, Sod1, Cs, Lrp1, Acta1, Rpl23, Il2rg, Rpl35a, Aif1, Selenow, Eif4a1, Acp5, Comp, Ccl2, Col9a2,
Tnc, Emc10, Psma5, Pnp, Jagn1, Ran, Rps15, Rps19, Stip1, Mrto4, Tpm2, Fcna, Loxl1, Zfp36l1, Rbis, Zfp638, Bzw2, Metrnl, C1qbp

Down-regulated or lower (256):
Dstn, Ptpn6, S100a9, Trir, Polr2g, Eif5b-ps1, Tacr1, B3GNT1, Msrb1, Ndel1, Pkib, Nup210, Gpsm3, Tfrc, Prpsap2, Prc1, Tmem128, Ypel3, Popdc2, Cert1, Bnip3l, Gtpbp2, Nxt1, H2ax, Snx3,
Lyz2, Tprg1l, Pip5k1b, Ostf1, Kif15, Mat2b, Flna, Atosb, Trak2, Wbp2, Ckap5, Fcnb, Ccna2, Dennd4b, Sert1, Atp6v0b, Srsf5, Dnajc9, Ppp1cb, Srgn, Pabir1, Prph, Xpo7, Stradb, Rnf5,
Ncaph2, Trappc1, Cnn2, Cd37, Racgap1, Bst1, Gclm, Ybx3, Cdc45, H1f0, Kel, Rps11, Pnrc2, LOC120102456, Il16, Cxxc5, Hopx, Ebf1, Abi1, Arf5, Pglyrp1, Larp4b, Ip6k1, Alox5ap, Mmp14,
Anp32e, Ceacam1, Vsir, Ppp1cc, Rassf5, Msl2, Slc30a9, Alox15, Rhog, Lamtor2, Tubb5, Gar1, Tcp11l2, Rps20, Maf1, Ndufb11, Abcb10, Fbxo7, Zfp868, Dhrs1, Hmga2, Puf60, Prr13, Lsp1, Git2,
Cpeb4, Bcas2, RGD1564906, Cd36, Nkg7, Abtb1, Hemgn, Cdc25b, Mier1, Gpcpd1, Cnot8, Ube2b, Mki67, Fcmr, Marchf6, Btg2, Mob2, Prr14, Dennd5a, Rec114, Creg1, Anxa1, Tpt1, Cyb5a, Prg2,
Cnppd1, Tmcc2, Tm9sf2, Gapvd1, Fbxo9, Rsad2, Irf9, Sdf2l1, Rab27a, Septin1, Ifrd2, Mpp1, Ubqln4, Kat2b, Ptpn18, Cr1l, Fam117a, Ubqln1, Fam174a, Pan3, Hipk1, Arhgap45, Mgat3, Gypc, Smco4,
Top1, Khk, Ube2r2, Plac8, Dut, Tln1, Ap1s2, Grk2, Thada, Pik3cd, Smim14, Papss1, Limd2, Bpgm, Kcnn4, Dohh, Pip4k2a, Pecr, Isca1, Tsc22d4, Smad5, Tmem14c, F5, Glcci1, Adora3,
Nlgn2, Ca2, Orm1, Lcp1, Alad, Rps10, Haus4, Gda, Lcn2, Clk3, Furin, Gadd45a, Tspan8, Lsm12, Vps51, Dhrs11, Hp, Ypel4, Mknk1, Sike1, Ccni, Urod, Nptxr, Hspa5, Urah,
Etnk1, Lyl1, Akt2, Zfand6, Calm3, Arl5c, Hbs1l, Ptpa, Phospho1, Usp7, Nedd4l, Memo1, Stmp1, Cdr2, Prpf39, Sgf29, Lig4, Prdx2, Mkrn1, Cmpk1, Abcb6, Macroh2a1, Tardbp, Ucp2, Incenp,
Banf1, Zfx, Rmnd5a, Chst12, Arl4a, Emb, Tubb4b, Hip1r, Nfe2, Gusb, Jchain, Rnf10, Wdr45, Arhgdib, Alas2, Ap2m1, Gata1, Cdkn2c, Prf1, Arhgap27, Plbd1, Fn3k, Gbe1, Tnip1, Cib1,
Fech, Carhsp1, LOC685548, Mpst, Lbr, Ywhah
